CRCGN016_MCF10A.WT.HP_24H:A03
Homo sapiens, Harmonizome dataset Carcinogenome Chemical Perturbation Carcinogenicity Signatures

DMSO perturbation at 24 h in MCF10A.WT.HP (Carcinogenome)

Set type: small molecule perturbation
Association: gene-small molecule perturbation associations by differential expression of gene following small molecule perturbation
Measurement: gene expression by L1000 assay

Increased expression (9):
- E2F2 (E2F transcription factor 2)
- DDX42 (DEAD-box helicase 42)
- SNCA (synuclein alpha)
- DDX10 (DEAD-box helicase 10)
- SLC25A14 (solute carrier family 25 member 14)
- TLCD3A (TLC domain containing 3A)
- PDLIM1 (PDZ and LIM domain 1)
- OLFML2B (olfactomedin like 2B)
- CGRRF1 (cell growth regulator with ring finger domain 1)

Decreased expression (21):
- KIF14 (kinesin family member 14)
- S100A4 (S100 calcium binding protein A4)
- PSMB8 (proteasome 20S subunit beta 8)
- COG7 (component of oligomeric golgi complex 7)
- TRAP1 (TNF receptor associated protein 1)
- ZNF274 (zinc finger protein 274)
- BASP1 (brain abundant membrane attached signal protein 1)
- TCTA (T cell leukemia translocation altered)
- TIMP1 (TIMP metallopeptidase inhibitor 1)
- DYNLT3 (dynein light chain Tctex-type 3)
- BPHL (biphenyl hydrolase like)
- ANXA2 (annexin A2)
- ADAT1 (adenosine deaminase tRNA specific 1)
- TRIM56 (tripartite motif containing 56)
- TARBP1 (tRNA guanosine 2 -O-methyltransferase TARBP1)
- ASPM (assembly factor for spindle microtubules)
- LPXN (leupaxin)
- PSMB7 (proteasome 20S subunit beta 7)
- HTD2 (hydroxyacyl-thioester dehydratase type 2)
- GNA14 (G protein subunit alpha 14)
- KDM3A (lysine demethylase 3A)
